Set: Myocardial Infarction C0027051 rat GSE4105 sample 437
Species: Rattus norvegicus
Database: Enrichr library Disease Perturbations from GEO
Study: GSE4105
Set type: genes differentially expressed in disease samples or models against controls
Resource: http://www.ncbi.nlm.nih.gov/geo/

Up-regulated or higher (336):
Acta1, Acta2, Actb, Actg1, Actr2, Ahnak, Akr1a1, Akr1b1, Alas2, Alpk3, Ankrd23, Anp32b, Anxa1, Anxa2, Anxa5, Ap2m1, Apoe, App, Aprt, Arf1, Arf4, Arhgdia, Arhgdib, Arpc1b, Arpc2,
Arpc3, Arpc5, Atp1b3, Atp6v0c, Atp6v0e1, B2m, B4galt6, Bgn, Btf3, C1qc, Calm1, Calm2, Calr, Capg, Capzb, Cav1, Cavin3, Ccdc80, Ccl2, Ccl6, Ccn2, Cct4, Cct5, Cd14, Cd151,
Cd164, Cd48, Cd53, Cd59b, Cd63, Cd68, Cdc42, Cfl1, Chmp5, Clic1, Clta, Col1a1, Col1a2, Col3a1, Col4a1, Col5a2, Col8a1, Cotl1, Cox7a2l, Cox8a, Coxfa4, Crip1, Cryab, Csrp1, Cst3,
Cstb, Ctdsp2, Ctsa, Ctsb, Ctsd, Ctsl, Ctss, Ctsz, Cyb5r3, Dab2, Dap, Dbi, Decr1, Dpt, Dpysl2, Dstn, Dynll1, Ecm1, Eef1a1, Eef1b2, Eef1g, Eef2, Eif3e, Eif3l, Eif4h,
Eif5a, Emp3, Eno1, Fabp4, Fabp5, Fam120a, Fau, Fbn1, Fcer1g, Fhl1, Flna, Flot1, Fn1, Fstl1, Fth1, Ftl1, G6pd, Gask1b, Gdi2, Glul, Gnai2, Gnb2, Gpi, Gpnmb, Gpx3,
Grb10, Grn, Gyg1, H2az1, Hbb-b1, Hmgn1, Hmox1, Hnrnpab, Hnrnpl, Hsp90ab1, Hspa5, Hspb1, Ifi27, Ifi30, Ifitm1, Ifitm2, Igfbp7, Impdh2, Islr, Itgb1, Itm2b, Kdelr2, Laptm5, Lcp1, Lgals1,
Lgals3, Lgmn, Litaf, Hbbl1, Eef1a1l2, LOC100360491, LOC100362049, LOC100362543, LOC100363838, LOC100910973, Hba-a3, LOC363715, Fcgr2al1, Rps2-ps42, Hbb-bt, Loxl1, Lyz2, M6pr, Mea1, Mfap4, Mfap5, Mmp14, Morf4l2, Msn, Mt2,
Myl6, Naca, Ndufa11, Ninj1, Nme2, Npc2, P4hb, Pabpc1, Pcbp2, Pdia6, Pf4, Pfn1, Pgam1, Pi16, Plp2, Plxnb2, Pmepa1, Pnp, Postn, Ppia, Ppib, Prdx1, Prr13, Psmb1, Ptges3,
Ptma, Rab1a, Rac1, Rack1, Ran, Rap1b, Rbm24, Rbm3, Rcan1, Retsat, Rhoa, Rnaset2, Rpl10, Rpl10a, Rpl11, Rpl12, Rpl13a, Rpl14, Rpl15, Rpl17, Rpl18, Rpl18a, Rpl19, Rpl22, Rpl22l1,
Rpl24, Rpl26, Rpl27, Rpl27a, Rpl28, Rpl29, Rpl3, Rpl30, Rpl31, Rpl32, Rpl34, Rpl35, Rpl36a, Rpl37, Rpl4, Rpl41, Rpl5, Rpl6, Rpl7a, Rpl8, Rpl9, Rplp0, Rplp1, Rpn1, Rps10,
Rps11, Rps12, Rps13, Rps14, Rps15, Rps16, Rps17, Rps18, Rps19, Rps2, Rps20, Rps21, Rps23, Rps24, Rps25, Rps26, Rps27, Rps27a, Rps28, Rps29, Rps3, Rps3a, Rps4x, Rps5, Rps6,
Rps7, Rps8, Rps9, Rpsa, RT1-Da, RT1-T24-3, RT1-T24-4, S100a10, S100a11, S100a4, S100a6, Sar1a, Sat1, Scpep1, Sdcbp, Sec61g, Selenom, Selenop, Selenow, Serp1, Serpinh1, Set, Sfrp2, Sh3bgrl3, Shisa5,
Skp1, Slc38a10, Slc44a2, Slpi, Smpdl3a, Snrpel1, Snrpg, Snx3, Sparc, Spcs1, Sphkap, Spp1, Sptan1, Ssr4, Stmn1, Tagln, Tagln2, Tbca, Tgm2, Tm4sf1, Tmed2, Tmsb4x, Tnc, Tpm4, Tspo,
Tuba1c, Tubb5, Tubb2a, Txn1, Txn2, Txnip, Tyrobp, Vim, Wdr1, Ywhaq, Ywhaz

Down-regulated or lower (264):
Acaa2 Acadl Acadm Acat1 Aco2 Acot13 Acsl1 Acss1 Actc1 Actn2 Adss1 Alas1 Aldh2 Aldoa Alpk2 Ank1 Ankrd1 Aqp1 Arhgap21 Asb2 Atp1a2 Atp2a2 Atp5f1a Atp5f1b Atp5f1c
Atp5f1d Atp5f1e Atp5mc1 Atp5mc2 Atp5mc3 Atp5mf Atp5mg Atp5mk Atp5pd Atp5pf Atp5po Banf1 Bckdhb Bnip3 Bsg C3 Casq2 Chchd10 Chchd2 Cisd1 Ckm Ckmt2 Cmya5 Coa5 Coq8a
Coq9 Cox4i1 Cox5b Cox6a2 Cox6c Cox7a2 Cox7c Cox8b Cpe Cpt1b Crip2 Csnk2b Cxcl13 Cyc1 Cycs Dcaf11 Ddt Dhrs4 Dhrs7c Dld Dlst Dmpk Dnaja2 Dnajc15 Dsp
Dynll2 Echs1 Eci2 Eef1a2 Egln3 Ehd4 Eif4a2 Eno3 Etfa Etfb Fabp3 Fem1a Fh Fhl2 Fis1 Fitm2 Fndc5 Gapdh Ghitm Got1 Got2 Gpc1 Gpsm1 Gsn Gsto1
Hibadh Hipk2 Hopx Hrc Hspa8 Hspb6 Hspd1 Idh2 Idh3b Idh3g Igh-6 Immt Isca1 Itgb1bp2 Ivd Jph2 Kcnip2 Kgd4 Kif1c Lama2 Laptm4a Lcn2 Ldb3 Ldhb Lims2
Micos13 Depp1 Rpl37a-ps12 LOC683399 Cox7a1 Cox6b1 Lpl Lrrc10 Macrod1 Maoa Map1lc3a Mb Mdh2 Mgst3 Mid1ip1 Mlip Mpc1 Mrps23 Msi2 mt-Co1 mt-Cytb mt-Nd1 mt-Nd2 mt-Nd3 Mtfr1l
Mybpc3 Myh6 Myh7 Myl3 Myl4 Myl7 Myom2 Myoz2 Myzap Ndrg2 Ndrg4 Ndufa1 Ndufa10 Ndufa12 Ndufa5 Ndufa6 Ndufa8 Ndufa9 Ndufab1 Ndufb10 Ndufb3 Ndufb5 Ndufb6 Ndufc1 Ndufc2
Ndufs1 Ndufs2 Ndufs3 Ndufs7 Ndufs8 Ndufv1 Ndufv2 Ndufv3 Nfs1 Nnt Nppa Nppb Nrap Ogdh Oxct1 Pcca Pdha1 Pdk2 Pfkm Pgam2 Phyh Pink1 Pla2g2a Pln Poldip2
Prkaa2 Prkar1a Psma1 Ptms Ptprr Pygb Pygm Rab28 Rassf3 Reg3b Retreg1 Gatd3a Rps15a Scn1b Sdha Sdhb Sdhc Sdhd Serf2 Serping1 Sh3bgr Sh3kbp1 Slc12a7 Slc16a1 Slc25a11
Slc25a4 Slc2a4 Slc4a1ap Slc6a8 Smim20 Smpx Sod1 Sorbs2 Spink8 Spryd7 Srp14 Sspn Suclg1 Tecr Timm17a Timm8b Tle5 Tnnc1 Tnni3 Tnnt2 Tpm1 Trim72 Tsc22d1 Ttn Tuba8
Ugp2 Uqcc2 Uqcr10 Uqcr11 Uqcrb Uqcrc1 Uqcrc2 Uqcrfs1 Uqcrh Uqcrq Vdac1 Vdac3 Vegfb Yjefn3
